Gene list: Epristeride
Species: Homo sapiens
Database: Harmonizome dataset DeepCoverMOA Drug Mechanisms of Action
Link: https://pubchem.ncbi.nlm.nih.gov/compound/68741
Set type: drug perturbation
Association: gene-small molecule associations by differential expression of gene following small molecule perturbation
Measurement: protein expression by mass spectrometry

High expression (97):
AGFG2, SATB2, MON1A, SS18L1, FGFR4, MAP3K20, LRRK1, ZBTB43, SAMD12, USP19, PSEN2, TPGS2, SUCO, TSC22D2, FERRY3, VMA21, ARMCX5, NXT1, EED, CCDC138, WNK2, TRAM2, NAPEPLD, OSBP2, TFAP4,
SYDE1, ADGRG6, FBXL3, CDA, SLC15A4, ZNF22, SP140L, MID2, BMP1, SELENOT, GPN3, ACAP3, DHRS4L1, GET1, ERVK3-1, DNAJC5, CYP2U1, EREG, PPHLN1, C4orf33, CEP57, TFCP2L1, AMPD1, TCF7L2, SLC49A4,
DONSON, CD9, MAPKAP1, F2RL1, METTL6, TMEM64, MED19, CILP2, F3, STK17A, E2F3, MUTYH, DTX2, CMC1, C2orf42, CPA4, RMI2, FBXO31, SPAG17, ATG12, ELAC1, EEIG1, HROB, SLC27A3, MTF1,
SENP5, MEX3C, POLR2I, NF1, SERF2, PLEKHO2, SCAPER, MKRN3, STK35, GPBP1, RABIF, NIN, METAP2, CABLES1, AIF1L, NPHP4, LCOR, GSE1, ARHGEF7, PRR3, MVB12B, CBARP

Low expression (100):
- ANKRD24 (ankyrin repeat domain 24)
- TTLL4 (tubulin tyrosine ligase like 4)
- CHKB (choline kinase beta)
- CAMTA2 (calmodulin binding transcription activator 2)
- DCAF10 (DDB1 and CUL4 associated factor 10)
- XBP1 (X-box binding protein 1)
- DPY30 (dpy-30 histone methyltransferase complex regulatory subunit)
- PKD2 (polycystin 2, transient receptor potential cation channel)
- ANKRD39 (ankyrin repeat domain 39)
- TNFRSF21 (TNF receptor superfamily member 21)
- ZFAT (zinc finger and AT-hook domain containing)
- RFXANK (regulatory factor X associated ankyrin containing protein)
- RAET1G (retinoic acid early transcript 1G)
- SLC30A7 (solute carrier family 30 member 7)
- DOHH (deoxyhypusine hydroxylase)
- ALG6 (ALG6 alpha-1,3-glucosyltransferase)
- ATP6V1F (ATPase H+ transporting V1 subunit F)
- KLHDC2 (kelch domain containing 2)
- SH3BGRL2 (SH3 domain binding glutamate rich protein like 2)
- VWDE (von Willebrand factor D and EGF domains)
- SESN2 (sestrin 2)
- ANKRD2 (ankyrin repeat domain 2)
- ZFP36 (ZFP36 zinc finger CCCH-type)
- RASSF5 (Ras association domain family member 5)
- C7 (complement C7)
- TIMP3 (TIMP metallopeptidase inhibitor 3)
- DNAH1 (dynein axonemal heavy chain 1)
- NDFIP2 (Nedd4 family interacting protein 2)
- SEL1L3 (SEL1L family member 3)
- KIF3C (kinesin family member 3C)
- PHAF1 (phagophore assembly factor 1)
- MED8 (mediator complex subunit 8)
- ITGB1 (integrin subunit beta 1)
- CLN3 (CLN3 lysosomal/endosomal transmembrane protein, battenin)
- KMT2B (lysine methyltransferase 2B)
- PTPRB (protein tyrosine phosphatase receptor type B)
- NEK4 (NIMA related kinase 4)
- TTC7A (tetratricopeptide repeat domain 7A)
- CNIH4 (cornichon family member 4)
- CALM2 (calmodulin 2)
- DZIP3 (DAZ interacting zinc finger protein 3)
- STX2 (syntaxin 2)
- NUCB2 (nucleobindin 2)
- PRR36 (proline rich 36)
- PMF1 (polyamine modulated factor 1)
- LRFN1 (leucine rich repeat and fibronectin type III domain containing 1)
- CTTNBP2 (cortactin binding protein 2)
- PTMA (prothymosin alpha)
- ZNF646 (zinc finger protein 646)
- CPVL (carboxypeptidase vitellogenic like)
- TMEM222 (transmembrane protein 222)
- HSBP1 (heat shock factor binding protein 1)
- PBX3 (PBX homeobox 3)
- KDELR1 (KDEL endoplasmic reticulum protein retention receptor 1)
- MYO1G (myosin IG)
- PALM3 (paralemmin 3)
- MYPOP (Myb related transcription factor, partner of profilin)
- TMEM183BP (transmembrane protein 183B, pseudogene)
- GPANK1 (G-patch domain and ankyrin repeats 1)
- CD82 (CD82 molecule)
- TTC39A (tetratricopeptide repeat domain 39A)
- NFYA (nuclear transcription factor Y subunit alpha)
- CHCHD4 (coiled-coil-helix-coiled-coil-helix domain containing 4)
- ADIRF (adipogenesis regulatory factor)
- RNF6 (ring finger protein 6)
- TULP3 (TUB like protein 3)
- RUNDC1 (RUN domain containing 1)
- ZFTRAF1 (zinc finger TRAF-type and ring finger containing 1)
- CLCN3 (Cl-/H+ antiporter 3)
- CLGN (calmegin)
- TACSTD2 (tumor associated calcium signal transducer 2)
- STXBP6 (syntaxin binding protein 6)
- NUCB1 (nucleobindin 1)
- FAR2 (fatty acyl-CoA reductase 2)
- MGST3 (microsomal glutathione S-transferase 3)
- S100A14 (S100 calcium binding protein A14)
- SIAE (sialic acid acetylesterase)
- SLC25A52 (solute carrier family 25 member 52)
- CTDNEP1 (CTD nuclear envelope phosphatase 1)
- SLC2A13 (solute carrier family 2 member 13)
- LSM10 (LSM10, U7 small nuclear RNA associated)
- DPY19L2 (dpy-19 like 2)
- TRIM7 (tripartite motif containing 7)
- GRAMD2B (GRAM domain containing 2B)
- PIP4P2 (phosphatidylinositol-4,5-bisphosphate 4-phosphatase 2)
- CYB5B (cytochrome b5 type B)
- FURIN (furin, paired basic amino acid cleaving enzyme)
- TUBAL3 (tubulin alpha like 3)
- DST (dystonin)
- EIF4EBP2 (eukaryotic translation initiation factor 4E binding protein 2)
- TMSB10 (thymosin beta 10)
- FGFBP1 (fibroblast growth factor binding protein 1)
- B2M (beta-2-microglobulin)
- CUL7 (cullin 7)
- GID8 (GID complex subunit 8 homolog)
- HYPK (huntingtin interacting protein K)
- CRADD (CARD and death domain containing adaptor protein)
- CLK2 (CDC like kinase 2)
- DTNB (dystrobrevin beta)
- GON7 (GON7 subunit of KEOPS complex)
